# 3hr methapyrilene

Organism: Rattus norvegicus
Source: Enrichr library TG GATES 2020
Set type: genes differentially expressed in rat or human cells and tissues after a compound
Resource: https://toxico.nibiohn.go.jp/english/

Genes (191):
Cptp, L2hgdh, Creld2, Bckdk, LOC100912041, Epha2, Cyp17a1, Ccl26, Ddit4, Slc35e1, Kdm6b, LOC100910424, Lcn2, Txnrd1, Nop58, Tfrc, Tent5a, Nfkbia, Tspyl2, Slc7a11, Tp53rkb, Herpud1, Myc, Tnfrsf12a, Rnd3,
Ppp1r15a, Maff, LOC102549726, Mdm2, Cebpz, ZNF436, Fasn, Atp2a2, Fam117b, Ppp1r10, Edrf1, Hyou1, Ccnyl1, Zfp654, Usp1, ZFP750, Dnajb9, Fbxo30, Ier2, Jun, Ankrd37, Tsku, Lss, Klf10, Gdf15,
Gclc, Dusp5, Mybl1, Bet1l, Gadd45a, Otud4, Coq10b, Gas6, Mafg, Ddit3, Tmcc1, Srxn1, Aen, Cep76, Mllt11, Trim14, C11h21orf91, Pmp22, Trim36, Ablim3, Rbm15b, Polr1f, Parp4, C2cd2l, Zfp207,
Ifrd1, Mafb, Ets2, Klf6, Dmac2l, Spsb4, Nek1, Slc1a4, Proser2, Trib3, Tsc22d2, Id4, Slc7a6os, Fdxacb1, Spink1, Trub2, Zfand2a, Hspa5, GM28035, Psat1, Mfsd11, MUP8, Gtf2h1, Slc10a2, Mafk,
Ggct, Cdkn2aip, Alg2, Chd1, Hdhd3, Pelo, Pcf11, Unc5cl, Tasor2, Slc7a1, Zfp655, Sowahb, Tgif1, Hmox1, Slc38a2, Zfyve1, Ccnl2, Lpar6, ALDR5, Clec4a2, Otud1, Hmgcr, Resp18, Eif4ebp2, Atf4,
Hnrnpdl, Tspyl4, Nacc2, LOC100912167, Zfp68, Pdk4, Klf11, Arid4a, Zeb2, Stbd1, Ppm1k, Eif2ak3, Rnf138, Eif1a, Cyp3a9, Zfc3h1, Slc38a3, Mthfr, Rapgef5, LOC102555644, Pvr, Cyfip2, Rad17, Hycc2, Ier3,
Selenos, Apol9a, Slc1a3, Klhl21, Osgin1, Ticam1, Zbtb21, Rtp3, Lpp, Cited2, Tmem39a, Unkl, Zfp330, Jmjd6, Prxl2b, Siah2, Sall1, Plk2, Slc25a32, Chac1, Mex3c, Btg2, Pptc7, Pnn, Akr7a3,
Fgf21, Simc1, Inhba, Ppat, Stk17b, Hspb8, Rassf1, S1pr1, Amigo3, IRGM1, Nktr, Bmf, Zfand5, LOC102555400, Atf3, Acly
